GSE161302,GSE161304 1 V 2 ENZALUTAMIDE HUMAN
Homo sapiens, Enrichr library RummaGEO DrugPerturbations 2025

Study: GSE161302, GSE161304
Set type: genes differentially expressed after treatment with a drug or compound
Resource: https://rummageo.com/

Up-regulated or higher (136):
ABCA1, ABHD18, ABTB1, ABTB2, ADD2, AMIGO2, ANK3, ANKRD16, APOLD1, ARHGAP29, ARHGEF17, ARHGEF3, ATP11C, ATP2B1, BID, BMERB1, BMF, C1QTNF3, CACHD1, CAMK2N1, CCDC93, CDK8, CDSN, CEP126, CLSTN3,
CNGA1, COL5A2, COLEC12, CSMD1, CSRNP3, CTBP1, CTSH, CTTNBP2NL, CUEDC1, CYP7A1, DAPK1, DAPK2, DCAF5, DDIT4, DEGS2, DPY19L1, EDN2, EGLN3, EML6, FGF13, FOLH1, FRAT2, FUT8, FZD7, GALNT10,
GASK1B, GKAP1, GRIK1, HEPACAM, HIBADH, HMGCS2, HOXB13, HOXC13, IL17RD, INSIG2, KCNG1, KCNU1, KDM6A, KSR2, LEF1, LNX2, LPCAT4, LRRN1, LUZP2, MAN1A1, MARK1, MBNL2, MGAT4A, MORC3, MPG,
MYRIP, NCOA7, NFAT5, NINL, NIPAL1, NIPSNAP3A, NKG7, NOVA1, OPRK1, PABPC5, PAN3, PATZ1, PBX1, PCED1B, PCMTD1, PGAP1, PGPEP1, PHF12, PITX1, PKMYT1, PLCB4, PRKD1, PTK6, PTPRK, RABL3,
RBL2, REDIC1, RFX3, RNF19A, SALL4, SCAI, SEMA6A, SESN1, SLC20A2, SLC25A17, SLC38A9, SLC41A2, SLIT3, SMAD3, STBD1, STRBP, SVIL, SYTL2, TAPT1, TARS3, TJP3, TMEM131L, TMEM144, TMEM229B, TNFRSF10D,
TP53INP1, TSHZ3, TULP4, UTS2, VAV3, VWA2, WDFY3, ZC3H12A, ZC3H6, ZFHX2, ZNF703

Down-regulated or lower (382):
AADAT, ABCC4, ABHD2, ACAA1, ACADL, ACSL3, ACTR3, ADAM7, ADH1C, ADPGK, ADPRM, ADRB2, AFF3, AKAP12, AKAP7, ALDH1A3, ALPK2, ALPK3, ANKH, APIP, ARHGEF26, ASB11, ATAD2, ATAD5, ATMIN,
BBS4, BHLHE40, BICD2, BLM, BMPR1A, BMPR1B, BRCA1, BRCA2, BTAF1, BTG1, C1orf116, C1orf21, C2orf76, CACNG4, CALU, CBLL1, CCDC141, CCN4, CDC25A, CDC42EP3, CDC45, CDC6, CDCA7, CDK2, CDK5R1,
CDK6, CENPI, CENPU, CEP120, CEP295, CHEK1, CHRM3, CHRNA2, CLEC7A, CLSPN, CNKSR2, CNTLN, COL4A6, CPAP, CPSF7, CREB3L4, CROT, CTNNA2, CTXN3, CUX2, CXCL13, CYP11A1, CYTH1, DBF4, DBI,
DCAF6, DCLRE1B, DDIAS, DEFB132, DEK, DEPDC1, DHCR24, DHFR, DMAP1, DNA2, DNM1L, DOCK11, DOCK8, DPP4, DSC3, DSCC1, DTL, DUSP4, E2F1, E2F2, E2F7, E2F8, EFNB2, EGFR, EHF,
ELL2, ELOVL5, ELOVL7, EMP2, ENDOD1, EPB41L4B, ERCC6L, ERRFI1, ERVK3-1, ESCO2, EXO1, EXTL2, F5, FAM110B, FAM111B, FAM174B, FANCA, FANCB, FANCC, FANCI, FBXO5, FEN1, FGF18, FHDC1, FKBP5,
FNIP2, FSBP, FYRD1, GARRE1, GHRHR, GINS3, GLMP, GLYATL1, GMNC, GNB4, GNMT, GPR158, GREB1, GRIN3A, H1-5, H2BC11, H2BC14, H2BC17, HAUS3, HAUS8, HERC3, HES6, HGD, HMGCR, HMGCS1,
HMGXB3, HOMER2, HPGD, HRH3, HUS1, IGF1R, IGSF21, IL1RAPL1, IPPK, IQGAP2, IRS1, IRS2, KANSL1L, KATNAL1, KCND2, KCNMA1, KCNN2, KDM4B, KIF15, KIF22, KIF24, KIF7, KLF5, KLHL29, KLK2,
KNSTRN, KNTC1, LIN7B, LRRFIP2, LYAR, LYPLA2, MAF, MAGOHB, MALT1, MAML2, MAOA, MAP7D2, MASTL, MBOAT2, MCM10, MCM3, MCM4, MCM5, MCM7, MDC1, MEIS1, MELK, METAP1, MFHAS1, MFN1,
MKI67, MMP1, MMS22L, MNS1, MOGAT2, MPHOSPH9, MPZL1, MRPS18A, MTMR9, MTOR, MTRFR, MYO19, NAAA, NCOR1, NDRG1, NEIL3, NEMP1, NFKBIA, NKX3-1, NPC1, NRARP, NT5DC3, NTAQ1, NUBP2, NVL,
NXPE3, OR4N2, OR5B12, OR5B2, ORC5, OSBPL8, OTULIN, OTULINL, PAK1IP1, PARP2, PCNX2, PDE9A, PDIA5, PDLIM5, PDS5B, PEA15, PER1, PEX10, PGLYRP2, PHLDB2, PIGA, PITHD1, PKMYT1, PKP1, PLA2G5,
PLPP5, PMEPA1, PNKD, PNLIP, PNLIPRP3, POLA1, POLA2, POLR1F, PPFIBP1, PPFIBP2, PRAG1, PRIM1, PRIM2, PRIMA1, PSMC3IP, PTGER4, PTGR1, PTPRJ, PTPRM, PTRH2, RAB3B, RAD18, RAD54B, RAD54L, RAMAC,
RARB, RCAN1, REXO5, RFC5, RGS4, RHOU, RNF41, RPTN, RREB1, SC5D, SDK1, SEC14L2, SELENOP, SFXN2, SKA3, SLC15A2, SLC16A6, SLC19A2, SLC25A15, SLC25A33, SLC25A37, SLC26A3, SLC2A3, SLC35F2, SLC38A4,
SLC45A3, SLC7A8, SLF1, SMIM10L2B, SMPD4, SNAI2, SOAT1, SOCS2, SORD, SPATS2L, SPDEF, SPDYE15, SPRYD7, SPSB1, ST6GALNAC1, STEAP4, STIL, STK17B, STK39, STYXL2, SWT1, SYNJ1, TAF5L, TBC1D1, TBC1D4,
TBL1X, TBX15, TCP11, TENM1, TEX2, THRAP3, TICRR, TM4SF1, TM4SF18, TMEM121B, TMEM164, TMEM79, TMPRSS2, TMTC2, TNFAIP8, TNFRSF10B, TNS3, TNS4, TOP3A, TOPAZ1, TPD52, TRIM2, TRIM36, TRPM8, TSKU,
TTR, TUBA3D, TUBA3E, TUT7, UAP1, UBE2D1, UBE2T, UGT2B28, UXT, VIPR1, VMP1, VRK1, VWA5B1, WDFY2, WDHD1, WWP1, ZBTB10, ZBTB16, ZBTB24, ZHX1, ZMIZ1, ZNF367, ZNF385B, ZNF532, ZNF552,
ZNF587B, ZNF613, ZNF724, ZNF75D, ZNF85, ZNG1A, ZWINT
